# BRD-K00366212_2-(2H-benzo[b][1,4]oxazin-4(3H)-yl)-N-benzyl-8-methoxyquinazolin-4-amine KUC106573N_HT29_6.0_h_10.0_um

Organism: Homo sapiens
Source: Harmonizome dataset LINCS L1000 CMAP Signatures of Differentially Expressed Genes for Small Molecules
Set type: small molecule perturbation
Association: gene-small molecule associations by differential expression of gene following small molecule perturbation
Measurement: gene expression by L1000 assay

Increased expression (12):
- SLC16A1 (solute carrier family 16 member 1)
- CHI3L2 (chitinase 3 like 2)
- IMPA2 (inositol monophosphatase 2)
- TPD52L1 (TPD52 like 1)
- TBC1D31 (TBC1 domain family member 31)
- PMP22 (peripheral myelin protein 22)
- TRIB2 (tribbles pseudokinase 2)
- ELP1 (elongator acetyltransferase complex subunit 1)
- ALDH1A1 (aldehyde dehydrogenase 1 family member A1)
- SRC (SRC proto-oncogene, non-receptor tyrosine kinase)
- TNFSF10 (TNF superfamily member 10)
- AKR1C2 (aldo-keto reductase family 1 member C2)

Decreased expression (13):
ALDH7A1, CCND2, DKK3, F2RL1, FILIP1L, HLA-DQB1, MDK, MSLN, NT5E, PRG2, RAPGEF5, RTN1, SPINK1
